Gene list: Nifedipine
Species: Homo sapiens
Database: Enrichr library Proteomics Drug Atlas 2023
Set type: proteins whose abundance changes after treatment with a compound
Resource: https://www.nature.com/articles/s41587-022-01539-0

Up-regulated or higher (143):
- TMEM168 (transmembrane protein 168)
- NAT14 (N-acetyltransferase 14 (putative))
- CHST3 (carbohydrate sulfotransferase 3)
- MYO19 (myosin XIX)
- LIPH (lipase H)
- PTMA (prothymosin alpha)
- INO80D (INO80 complex subunit D)
- CFAP36 (cilia and flagella associated protein 36)
- ZNF324 (zinc finger protein 324)
- MPP1 (MAGUK p55 scaffold protein 1)
- XRCC5 (X-ray repair cross complementing 5)
- GTF2A1 (general transcription factor IIA subunit 1)
- FAT4 (FAT atypical cadherin 4)
- F8 (coagulation factor VIII)
- DDX19A (DEAD-box helicase 19A)
- ZNF91 (zinc finger protein 91)
- CRYBG3 (crystallin beta-gamma domain containing 3)
- ARFGAP2 (ARF GTPase activating protein 2)
- MYH6 (myosin heavy chain 6)
- FBXL16 (F-box and leucine rich repeat protein 16)
- CEP295 (centrosomal protein 295)
- HIPK2 (homeodomain interacting protein kinase 2)
- CAPN6 (calpain 6)
- GSTA1 (glutathione S-transferase alpha 1)
- NEDD8 (NEDD8 ubiquitin like modifier)
- GSN (gelsolin)
- MAGEA6 (MAGE family member A6)
- SLC10A4 (solute carrier family 10 member 4)
- ANKEF1 (ankyrin repeat and EF-hand domain containing 1)
- SGSH (N-sulfoglucosamine sulfohydrolase)
- MSRB2 (methionine sulfoxide reductase B2)
- SLC33A1 (solute carrier family 33 member 1)
- HS2ST1 (heparan sulfate 2-O-sulfotransferase 1)
- LAPTM4A (lysosomal protein transmembrane 4 alpha)
- LPIN2 (lipin 2)
- KLF16 (KLF transcription factor 16)
- TULP4 (TUB like protein 4)
- RMDN2 (regulator of microtubule dynamics 2)
- GPATCH2L (G-patch domain containing 2 like)
- EIF4E (eukaryotic translation initiation factor 4E)
- BTBD3 (BTB domain containing 3)
- MNX1 (motor neuron and pancreas homeobox 1)
- KHK (ketohexokinase)
- ARHGEF28 (Rho guanine nucleotide exchange factor 28)
- HBA1 (hemoglobin subunit alpha 1)
- PLEKHB1 (pleckstrin homology domain containing B1)
- BFAR (bifunctional apoptosis regulator)
- NDEL1 (nudE neurodevelopment protein 1 like 1)
- TBC1D14 (TBC1 domain family member 14)
- LRRC8B (leucine rich repeat containing 8 VRAC subunit B)
- HSPA13 (heat shock protein family A (Hsp70) member 13)
- RAB40C (RAB40C, member RAS oncogene family)
- HGFAC (HGF activator)
- CCDC66 (coiled-coil domain containing 66)
- PEX26 (peroxisomal biogenesis factor 26)
- USP53 (ubiquitin specific peptidase 53)
- RSL24D1 (ribosomal L24 domain containing 1)
- RPS15 (ribosomal protein S15)
- CPN1 (carboxypeptidase N subunit 1)
- FKBP7 (FKBP prolyl isomerase 7)
- ZNF76 (zinc finger protein 76)
- SLC27A3 (solute carrier family 27 member 3)
- H3C1 (H3 clustered histone 1)
- RAB8B (RAB8B, member RAS oncogene family)
- BBS1 (Bardet-Biedl syndrome 1)
- MARVELD3 (MARVEL domain containing 3)
- SLC6A17 (solute carrier family 6 member 17)
- KLHL17 (kelch like family member 17)
- ETNK2 (ethanolamine kinase 2)
- ATXN2 (ataxin 2)
- TASP1 (taspase 1)
- PLEKHN1 (pleckstrin homology domain containing N1)
- MATR3 (matrin 3)
- CDC25B (cell division cycle 25B)
- NOMO1 (NODAL modulator 1)
- SHFL (shiftless antiviral inhibitor of ribosomal frameshifting)
- CDCA7 (cell division cycle associated 7)
- LAMC2 (laminin subunit gamma 2)
- SP100 (SP100 nuclear body protein)
- KPNA5 (karyopherin subunit alpha 5)
- RHBDF1 (rhomboid 5 homolog 1)
- NAV3 (neuron navigator 3)
- NKAP (NFKB activating protein)
- SMN1 (survival of motor neuron 1, telomeric)
- ADGRG6 (adhesion G protein-coupled receptor G6)
- CBR1 (carbonyl reductase 1)
- TTC3 (tetratricopeptide repeat domain 3)
- SERPINC1 (serpin family C member 1)
- RDX (radixin)
- FNIP1 (folliculin interacting protein 1)
- ATAD3B (ATPase family AAA domain containing 3B)
- NOP10 (NOP10 ribonucleoprotein)
- FER1L5 (fer-1 like family member 5)
- GCFC2 (GC-rich sequence DNA-binding factor 2)
- KPTN (kaptin, actin binding protein)
- TAB3 (TGF-beta activated kinase 1 (MAP3K7) binding protein 3)
- COQ6 (coenzyme Q6, monooxygenase)
- NRP1 (neuropilin 1)
- PCGF6 (polycomb group ring finger 6)
- ZNF587 (zinc finger protein 587)
- ATP8B1 (ATPase phospholipid transporting 8B1)
- INPP5E (inositol polyphosphate-5-phosphatase E)
- APOE (apolipoprotein E)
- SNTB1 (syntrophin beta 1)
- MIEN1 (migration and invasion enhancer 1)
- VMP1 (vacuole membrane protein 1)
- FN1 (fibronectin 1)
- ANKRD13B (ankyrin repeat domain 13B)
- RFX2 (regulatory factor X2)
- ZNF791 (zinc finger protein 791)
- TSPYL2 (TSPY like 2)
- DOCK11 (dedicator of cytokinesis 11)
- MZT2B (mitotic spindle organizing protein 2B)
- GGPS1 (geranylgeranyl diphosphate synthase 1)
- FBXO31 (F-box protein 31)
- ZNF768 (zinc finger protein 768)
- APOB (apolipoprotein B)
- CHCHD4 (coiled-coil-helix-coiled-coil-helix domain containing 4)
- TAF9B (TATA-box binding protein associated factor 9b)
- CD58 (CD58 molecule)
- SPICE1 (spindle and centriole associated protein 1)
- NRIP1 (nuclear receptor interacting protein 1)
- ZNHIT1 (zinc finger HIT-type containing 1)
- LMLN (leishmanolysin like peptidase)
- GHDC (GH3 domain containing)
- ALPK1 (alpha kinase 1)
- ZNF655 (zinc finger protein 655)
- FGFR1 (fibroblast growth factor receptor 1)
- SLC35A1 (solute carrier family 35 member A1)
- FAM53B (family with sequence similarity 53 member B)
- SNRPF (small nuclear ribonucleoprotein polypeptide F)
- CEP104 (centrosomal protein 104)
- TRAK2 (trafficking kinesin protein 2)
- VAC14 (VAC14 component of PIKFYVE complex)
- SS18L1 (SS18L1 subunit of BAF chromatin remodeling complex)
- RNFT2 (ring finger protein, transmembrane 2)
- PAIP2 (poly(A) binding protein interacting protein 2)
- AEN (apoptosis enhancing nuclease)
- CDC42EP2 (CDC42 effector protein 2)
- ADCK5 (aarF domain containing kinase 5)
- GGT1 (gamma-glutamyltransferase 1)
- UBE2G2 (ubiquitin conjugating enzyme E2 G2)
- ZBED8L (ZBED8 like)

Down-regulated or lower (143):
- SASH1 (SAM and SH3 domain containing 1)
- ANKS6 (ankyrin repeat and sterile alpha motif domain containing 6)
- FGFBP1 (fibroblast growth factor binding protein 1)
- RGS20 (regulator of G protein signaling 20)
- TACSTD2 (tumor associated calcium signal transducer 2)
- OPHN1 (oligophrenin 1)
- CPTP (ceramide-1-phosphate transfer protein)
- GALNT13 (polypeptide N-acetylgalactosaminyltransferase 13)
- DERPC (DERPC proline and glycine rich nuclear protein)
- ZNF564 (zinc finger protein 564)
- CCDC167 (coiled-coil domain containing 167)
- ZNF845 (zinc finger protein 845)
- SELENOW (selenoprotein W)
- VIM (vimentin)
- PLEKHG1 (pleckstrin homology and RhoGEF domain containing G1)
- CCDC73 (coiled-coil domain containing 73)
- FBXO28 (F-box protein 28)
- NUP62 (nucleoporin 62)
- MYT1L (myelin transcription factor 1 like)
- PIP (prolactin induced protein)
- SEC11C (SEC11 homolog C, signal peptidase complex subunit)
- FBXO34 (F-box protein 34)
- ZFPM1 (zinc finger protein, FOG family member 1)
- SEMG2 (semenogelin 2)
- SNCA (synuclein alpha)
- SET (SET nuclear proto-oncogene)
- PPIL1 (peptidylprolyl isomerase like 1)
- PRG4 (proteoglycan 4)
- BRD10 (bromodomain containing 10)
- GAS2L1 (growth arrest specific 2 like 1)
- ZRSR2 (zinc finger CCCH-type, RNA binding motif and serine/arginine rich 2)
- ABCC3 (ATP binding cassette subfamily C member 3)
- PRKRIP1 (PRKR interacting protein 1)
- GK5 (glycerol kinase 5)
- FBXL2 (F-box and leucine rich repeat protein 2)
- CCDC82 (coiled-coil domain containing 82)
- PRF1 (perforin 1)
- WEE1 (WEE1 G2 checkpoint kinase)
- PRKCH (protein kinase C eta)
- NTSR1 (neurotensin receptor 1)
- RAB11FIP4 (RAB11 family interacting protein 4)
- FSIP2 (fibrous sheath interacting protein 2)
- MANEA (mannosidase endo-alpha)
- TMEM231 (transmembrane protein 231)
- TNFRSF6B (TNF receptor superfamily member 6b)
- TMEM120A (transmembrane protein 120A)
- TOMM5 (translocase of outer mitochondrial membrane 5)
- ZNF888 (zinc finger protein 888)
- TRAF3IP2 (TRAF3 interacting protein 2)
- LINGO1 (leucine rich repeat and Ig domain containing 1)
- GATC (glutamyl-tRNA amidotransferase subunit C)
- PDZD11 (PDZ domain containing 11)
- ZNRF1 (zinc and ring finger 1)
- MYO1G (myosin IG)
- MYORG (myogenesis regulating glycosidase)
- ASPHD2 (aspartate beta-hydroxylase domain containing 2)
- TSPYL4 (TSPY like 4)
- MAGEA2 (MAGE family member A2)
- ATL1 (atlastin GTPase 1)
- NR1D2 (nuclear receptor subfamily 1 group D member 2)
- RNF26 (ring finger protein 26)
- ANXA1 (annexin A1)
- PSEN2 (presenilin 2)
- KLHL25 (kelch like family member 25)
- DROSHA (drosha ribonuclease III)
- SUSD1 (sushi domain containing 1)
- RUNX3 (RUNX family transcription factor 3)
- PPP2R3A (protein phosphatase 2 regulatory subunit B''alpha)
- ENO1 (enolase 1)
- ZDHHC2 (zDHHC palmitoyltransferase 2)
- EID2 (EP300 interacting inhibitor of differentiation 2)
- OGFOD3 (2-oxoglutarate and iron dependent oxygenase domain containing 3)
- DNAH5 (dynein axonemal heavy chain 5)
- ADCK1 (aarF domain containing kinase 1)
- HRH1 (histamine receptor H1)
- MTRF1 (mitochondrial translation release factor 1)
- DMAC2 (distal membrane arm assembly component 2)
- KMT2E (lysine methyltransferase 2E (inactive))
- SLC39A4 (solute carrier family 39 member 4)
- ARHGEF40 (Rho guanine nucleotide exchange factor 40)
- VGF (VGF nerve growth factor inducible)
- TMEM41B (transmembrane protein 41B)
- SPTBN5 (spectrin beta, non-erythrocytic 5)
- LTBP1 (latent transforming growth factor beta binding protein 1)
- ELFN1 (extracellular leucine rich repeat and fibronectin type III domain containing 1)
- HEXD (hexosaminidase D)
- IQSEC2 (IQ motif and Sec7 domain ArfGEF 2)
- CEP44 (centrosomal protein 44)
- DES (desmin)
- PRDM11 (PR/SET domain 11)
- MLXIPL (MLX interacting protein like)
- TCF7 (transcription factor 7)
- TNNI3 (troponin I3, cardiac type)
- TIMM10 (translocase of inner mitochondrial membrane 10)
- CASP9 (caspase 9)
- CLTCL1 (clathrin heavy chain like 1)
- TFPI (tissue factor pathway inhibitor)
- ZBTB38 (zinc finger and BTB domain containing 38)
- IKBKG (inhibitor of nuclear factor kappa B kinase regulatory subunit gamma)
- FAAH2 (fatty acid amide hydrolase 2)
- ATXN7L3B (ataxin 7 like 3B)
- CAV2 (caveolin 2)
- TET3 (tet methylcytosine dioxygenase 3)
- FAM76A (family with sequence similarity 76 member A)
- TEN1 (TEN1 subunit of CST complex)
- TDRD9 (tudor domain containing 9)
- HNF4A (hepatocyte nuclear factor 4 alpha)
- SPTBN4 (spectrin beta, non-erythrocytic 4)
- SREBF2 (sterol regulatory element binding transcription factor 2)
- TUFT1 (tuftelin 1)
- SNX13 (sorting nexin 13)
- RIN3 (Ras and Rab interactor 3)
- DISP2 (dispatched RND transporter family member 2)
- DONSON (DNA replication fork stabilization factor DONSON)
- TRIM11 (tripartite motif containing 11)
- ACTBL2 (actin beta like 2)
- INPP5A (inositol polyphosphate-5-phosphatase A)
- DOP1A (DOP1 leucine zipper like protein A)
- CCDC18 (coiled-coil domain containing 18)
- ZFP37 (ZFP37 zinc finger protein)
- TBC1D30 (TBC1 domain family member 30)
- STMN2 (stathmin 2)
- ATXN1L (ataxin 1 like)
- FGF2 (fibroblast growth factor 2)
- GJC1 (gap junction protein gamma 1)
- PER2 (period circadian regulator 2)
- TTLL4 (tubulin tyrosine ligase like 4)
- BAHCC1 (BAH domain and coiled-coil containing 1)
- BDH2 (3-hydroxybutyrate dehydrogenase 2)
- ARHGAP42 (Rho GTPase activating protein 42)
- KIAA0513 (KIAA0513)
- GALNT11 (polypeptide N-acetylgalactosaminyltransferase 11)
- MKS1 (MKS transition zone complex subunit 1)
- HSPA8 (heat shock protein family A (Hsp70) member 8)
- CNNM1 (cyclin and CBS domain divalent metal cation transport mediator 1)
- CHRD (chordin)
- PDE6D (phosphodiesterase 6D)
- SYN1 (synapsin I)
- NALCN (sodium leak channel, non-selective)
- MOSPD3 (motile sperm domain containing 3)
- NDUFC2 (NADH:ubiquinone oxidoreductase subunit C2)
- KMT2B (lysine methyltransferase 2B)
- KSR2 (kinase suppressor of ras 2)
